Famciclovir-1200 mg/kg in Saline-Rat-Spleen-5d
Rattus norvegicus, Enrichr library DrugMatrix

Set type: genes differentially expressed in rat or human cells and tissues after a compound
Resource: https://ntp.niehs.nih.gov/drugmatrix/

Up-regulated or higher (296):
Acsl4, Acta2, Adam10, Adgre5, Akr1b1, Alas2, Alox15, Angel2, Ankrd10, Ap2m1, Apoe, Arap1, Arf5, Arhgdib, Arhgef18, Arhgef3, Arid2, Arl5c, Atp13a1, Atp1b3, Atp5mc2, Atp5mc3, Atp5pb, Atp6v1a, Atp6v1c1,
Baz1b, Bcas2, Bin1, Btf3, Btg2, Bzw1, C17h6orf62-ps1, C1qbp, Canx, Carhsp1, Ccdc47, Ccni, Cd1d1, Cd36, Cd37, Cd40, Cd8b, Cdc25b, Cdc42, Cdc50a, Cdk19, Chd3, Chtopl1, Ciita, Clic2,
Cln6, Clns1a, Clu, Cnot8, Cnpy3, Copa, Copb2, Cotl1, Cox7a2l, Crlf3, Csde1, Csrp1, Ctbp1, Ctss, Cul3, Cxcl12, Cyb561a3, Ddx54, Dennd4b, Dnase1l3, Dock8, Dohh, Dpp7, Dynll1, Efr3a,
Eln, Entpd4, Entrep3, Ets1, Exoc3l4, Fam3a, Fam98a, Fbh1, Fbln5, Fbxw11, Flna, Fmnl1, Fnbp4, Fundc1, Furin, Gapvd1, Gars1, Git2, Gnb1, Grk2, Gsta2, Gstp1, Hemgn, Hipk1, Hmgb2,
Hmox1, Hnrnpa1, Hnrnpf, Hnrnpm, Hspa8, Hspe1, Id3, Ik, Il16, Il2rg, Inpp5d, Ints14, Isy1, Itgb2, Jak3, Kansl2, Katnbl1, Kmt2e, Kmt5c, Laptm5, Larp7, Lat, Lbr, Lck, Ldha,
Ldhal1, Lmbrd1, LOC641523, LOC685548, Lrba, Lsp1, Ly86, Macroh2a1, Maf1, Mat2b, Mbd3, Med25, Mgat1, Mknk1, Mkrn1, Mpnd, Mrfap1, Mrpl17, Mrps5, Msl2, Mtarc2, Myadm, Myh9, Ndufb11, Nedd4,
Nedd8, Nek7, Cbfb, Nnt, Npc2, Npm1, Nsa2, Nsmaf, Nudt21, Osbpl9, Pan3, Pdia3, Peli1, Pgap6, Pik3cd, Pip4k2a, Pklr, Plac8, Plcg1, Pnrc1, Pnrc2, Ppp1cc, Ppp1r18, Ppp2r1b, Ppp2r5c,
Ppp3ca, Prdx2, Prkd3, Prps1, Prr14l, Psma4, Psma6, Psmb3, Psmd4, Psme1, Ptp4a3, Pttg1ip, Puf60, Pum3, Rab11b, Rab3ip, Rab4b, Rack1, Rassf5, Rbms2, Rela, Rere, RGD1563521, Rgs19, Rheb,
Rhog, Rnf10, Rpl10, Rpl12, Rpl21, Rpl23, Rpl29, Rpl39, Rps10, Rps19, Rps6, Rps6kb1, Rpsa, Rraga, Sash3, Selenop, Septin1, Serbp1, Serf2, Sert1, Sf3b2, Sft2d1, Sh2d3c, Shisa5, Slc25a36,
Slc35b2, Slc40a1, Slc6a18, Slpi, Smad5, Smco4, Snn, Snx5, Sp110, Sparc, Spop, Sptbn1, Srm, Srrm1, Srsf5, St3gal6, Stap1, Stk10, Stk38, Stt3b, Sub1, Swi5, Syk, Taldo1, Tardbp,
Tbca, Tcof1, Tcp1, Thada, Timm23, Timm8a1, Tle5, Tln1, Tmed7, Tmem14c, Tmem176a, Tmpo, Tmub1, Tpm4, Tprg1l, Traf3ip3, Tram1, Trir, Tspan3, Ttyh3, Tubb4b, Tubb5, Txn1, Txnip, Tyrobp,
Ubqln1, Ubr5, Ucp2, Uhrf2, Utp3, Vdac2, Vim, Vps29, Wbp2, Wdr12, Wipf1, Xpo7, Ypel3, Yrdc, Ythdf3, Zeb1, Zfp36, Zfp36l1, Zfx, Znrf1, Zup1

Down-regulated or lower (304):
Smpdl3a, Fam98c, Mta2, Atp6v0b, Baat, Ddx24, Banf1, Ccl6, Cela1, Atp2b1, Tcp11l2, Pld2, Cpeb4, Tgoln2, Scn4a, Foxa3, Ptpn7, Mki67, C1qb, Gypc, Fcna, Pcmtd2, Prr13, Gatad2b, Cic,
Vrk3, Zc3h15-ps3, Tnf, Ghdc, Psmd2, Fth1, Tmem134, Tm9sf1, Psma5, Ptcd3, Morc3, Nptxr, Etnk1, Nme2, Eef1b2, Wdr1, Cox7b, Tsc22d4, Tfrc, Secisbp2l, RT1-DMb, Ndufs7, Gp2, Etf1, Serpinb9,
Pqbp1, Fam117a, Rpl6, Pabir1, Auh, Ppp4r3a, Glod5, Asic3, Atp5mc1, Nlgn2, Prpsap2, Apobec1, Rexo2, Rnps1, Acaa2, Ctrl, Snw1, Pgk1, Il18, Ybx1, Park7, Ptgds, Dusp7, ELA2, Shmt2,
Bpgm, Amy2-ps2, Cd53, Coa5, Rrp7a, Tsen34, Hmgb1, Cltc, Asxl1, Srrm2, LOC366772, Abhd8, Hsbp1, H2az2, Nop10, Faap24, Hmbs, Stmp1, Rpl32, Septin2, Hnrnpk, Rhot1, Sycn, Fam193b, Gpnmb,
Calm3, Papss1, Inhbe, LOC120102456, Brox, Stmn1, Nop53, Sdhb, Vegfa, Gngt2, Cox5a, Ndfip1, Atp5mf, Rps15, Pkd2, Serpini2, Hif1a, S100a4, Src, Rasa3, Ctse, Psmb4, Mmp2, Eef1g, Manf,
Ggh, Popdc2, Abcb10, Mgp, Ip6k1, Atp5f1c, Dusp2, C2, Prph, Adsl, Tln2, Lgals1, Rpl13a, Rps5, Rbbp7, LOC685020, Mmp14, Capn15, Psenen, C1h19orf12, Eif4a1, Pcsk7, Uqcrh, Cblb, Pacc1,
Jchain, Copz1, Adra1b, Pon2, Tacc3, Adora3, Trappc1, Pts, Id2, Clps, Nfe2, Sars1, Il1b, Acyp1, Vdac3, Spic, Clta, Rbm3, Rps8, Ccnt2, Mif, Nop58, Brk1, Adprs, Pecr,
Med1, Usp2, Psma2, Snrnp27, Pla2g1b, Dhx38, Rrm1, Dyrk2, Cpa1, Dapk1, Ube2j2, Zcchc7, Lamp1, Ndufv2, Memo1, Ca2, Galnt2, Prg2, Rnaset2, Chst10, Lsm5, Ppp2cb, Sec11a, Mgat3, C1qc,
Tacr1, Zdhhc20, C1qa, Aif1, Farsb, Slc7a12, Btbd10, Creg1, Atp5f1a, Glul, Gstt3, Hspa5, Zfp638, Lyz2, Bcap31, Ssr2, Oas1k, Arf4, Kmt2c, Rps7-ps20, Cd74, Vmp1, Irf7, Psmd3, Rpl35a,
Ypel4, Dstn, Mag, Pcbp1, Tagln2, Ran, Krcc1, Chchd3, Syvn1, Cox18, Slk, Ybx3, Fam120a, Hmga2, Eif3h, Snrpb, Os9, Sit1, Rab21, Fam89b, Rsad2, Mxd4, Llph-ps1, Cdh1, Gmfg,
Rps17, Smim14, Bmi1, Trpm7, Amfr, Unc93b1, Gldc, Rab5if, Psme2, Tuba1b, Sec11c, Cdca4, Ccna2, Tmcc2, Lrg1, Khk, Kank1, Ninj1, Limd2, Nxt1, Nrep, Son, Qki, Prkd2, Rilpl2,
Ece1, Itgb1, Tcf7, Clcn1, Emb, Rpia, Dazap1, Ewsr1, Serp1, Mtmr2, Rab8b, Anapc2, Ptpn11, Tceal8, Rai14, Prdx1, Fbl, Bzw2, Hrg, Lcp1, Bnip3l, Isca1, Clec4a3, Vsir, Ywhae,
Vps51, Cpb1, Mrpl18, Churc1
